Organism: Homo sapiens
Source: CM4AI KOLF21J CRISPRi Gene Perturbation Atlas, Harmonizome

Up-regulated genes (245):
ACP4, ACTG1, ACYP2, ADGRF4, AKR7A3, ALDH3B1, ANGPTL6, ANKRD33, ANXA10, APLN, APOC4, AQP6, AQP7, ARFRP1, ARL1, ARL5C, ARSH, ATP5MK, ATXN2L, BAHCC1, BCL2A1, BEST3, BLNK, C10orf53, C14orf39,
C17orf113, C1GALT1C1L, C3orf22, C3orf85, CACNG3, CAMK1, CARD18, CARNS1, CARS2, CCDC116, CCDC17, CCDC190, CCNI2, CCR3, CD209, CD300LF, CDC20B, CDH22, CELF4, CEP83, CFAP20DC, CFAP52, CFAP61, CLEC12A, CMTM5,
CNBP, COL6A3, COL9A2, COLEC10, CRHBP, CST4, CTAGE15, CYP26A1, CYP26B1, CYS1, DBX2, DEFB106B, DUSP4, DYNC1H1, EEF1A1, EFCAB3, EFHB, EFNA3, EIF4A1, ELF4, ENTPD3, EPRS1, ESPNL, FADS6, FAM167A,
FAM209A, FAM43B, FOXE3, FOXP3, FXYD2, GABRR3, GALT, GARS1, GDF7, GGTA1, GK3, GMFG, GNAT3, GOLGA8K, GOLGA8R, HADH, HLA-DQB1, HMX3, HOPX, HPCAL1, HPS4, HPX, HTR4, HTRA4, ITGA2,
ITPRID1, KCNJ1, KCNJ15, KCNK4, KCNK7, KHDC1L, KLK14, KNOP1, KPNA7, KRT222, KRTAP5-11, LDLRAD4, LPA, LRRC19, LRRC46, LYZ, MAGEA12, MAMLD1, MAP3K7CL, MGARP, MINAR2, MIP, MMP3, MRPS15, MS4A13,
MST1R, MUC1, MUSK, MYADML2, MYF6, MYH1, MYL6, NACA2, NANOS2, NAPRT, NCR3, NMUR2, NPAS4, NPC1L1, NPFF, NPR3, NR2F2, NRP1, NT5C1A, NUP210L, NXNL1, NXPE1, OOSP1, OPRM1, OR10A2,
OR14A16, OR2A5, OR9H1, OSTC, PADI4, PAGE4, PARP3, PCDHGB1, PCDHGB3, PDE7B, PF4V1, PFDN2, PGM1, PHF24, PIM1, PLA2G4E, PPBP, PRDM14, PRIM2, PRPH2, R3HCC1, RABAC1, REEP4, RFXAP, RGS9,
RNF213, RPE, RPL22, RPL26, RPL37, RPS18, RPS2, RPS24, RPS27A, RS1, RSAD2, SCN10A, SECISBP2, SHISA3, SHISA8, SIX2, SLC10A6, SLC22A11, SLC25A31, SLC25A5, SLC45A2, SLC5A7, SLC6A17, SMIM28, SMIM5,
SP100, SPATA46, SPRING1, SRL, STING1, SYCE3, SYT15B, TCP11, TDRD15, TEX29, TEX53, TIE1, TLR7, TM6SF1, TMEM117, TMEM132E, TMEM225B, TMEM235, TMEM40, TMIGD3, TMPRSS11D, TMPRSS7, TNFRSF19, TNFSF13B, TPP2,
TPT1, TRAPPC3L, TRPV6, TSPAN1, TTC24, TUBB2B, UBE2L5, UBXN10, UCP3, ULBP1, UNC5D, VCX3B, VEGFD, VIM, WASF3, WDR87, WFDC8, ZFP91, ZNF541, ZNF555

Silenced gene: TRMT10C
